# CPC007 A375 24H-ncgc00185837-02-10.0

Organism: Homo sapiens
Source: Enrichr library LINCS L1000 Chem Pert
Set type: genes differentially expressed after treatment with a drug or compound
Resource: https://clue.io/

Up-regulated or higher (113):
ABL1 BLVRA FICD EN2 HUS1 BABAM2 MSH6 CDK10 CDKN2D CLTA DLGAP1 TENT4A AMZ2 EP400 NRF1 BUB1 ASAP2 DBH BLTP1 ATP2A3 KLHL22 NCR3 CYP2J2 DSG2 CHMP2B
CLDN7 GOLGA2 KCNK5 ATF1 CRISP1 CFAP45 CD6 CDS2 DHTKD1 CIZ1 CHRDL1 INHBE GRAMD2B CA12 CBFA2T2 MAP2K2 PIK3R3 DNAJC9 NOS3 AMT ETS2 CR2 EDNRB PTGER4 NOLC1
NBR1 ANK2 ADAMTS7 DLGAP4 COPS8 GHR GPR12 ADAM10 ARID4B ANKMY1 GGA2 CACYBP BNIP3 BATF C6orf47 BMP15 AKT1 CBLL1 ATN1 CDC40 EPRS1 CLPX BOP1 ASPH MACROH2A1
CLCN7 KLHL23 MEIS3P1 CPNE6 DUS1L MTERF3 CDC20 ARHGAP28 TMEM106C CEP72 EPPK1 GYPA CACNA1D SPP1 GMNN DR1 ABHD5 B4GALT7 ARFGAP1 PPP1R17 ASMT CD40 FLT1 APPBP2 AMDHD2
NOTCH1 IL22RA1 CDK2 MTMR7 ATXN10 EPB41L2 CEP57 NAXD BAZ2A FOXM1 COL1A1 ZBTB3 CCL8

Down-regulated or lower (35):
WASHC3 GATA3 TOX4 BRD3OS ALDH6A1 CUL9 REX1BD PIGB IL17RC IDUA CTDP1 CYP2A6 SMYD3 CD3E EID1 HSPG2 HFE PPP1R14B CAPN1 TADA3 GP9 BLVRB ATF7IP ABHD2 CCND2
CHPF2 CLN5 IFNGR1 IDS ADRB2 GABBR1 CACNA1I AK2 KRT5 PHC1
